Gene list: FZD1 knockdown 96h HEPG2
Species: Homo sapiens
Database: Enrichr library L1000 Kinase and GPCR Perturbations
Set type: genes differentially expressed after knockdown, knockout, mutation or overexpression of the named gene
Resource: https://clue.io/

Up-regulated or higher (300):
ADAM28, ADAMTS12, AJAP1, ALDH3A2, ALOX12P2, AMHR2, ANP32A-IT1, AOX1, APAF1, APOC1, APOL5, ARHGAP1, ARHGAP32, ARNT, ASMTL-AS1, ATG12, ATP10A, ATXN8OS, AZGP1, B3GALT1, BIRC3, BOLA1, BRSK2, BTAF1, BTN2A3P,
C11orf21, C3orf36, C8G, CACNB1, CAMK2A, CASP10, CASP4, CAV3, CBL, CCZ1, CD1A, CD1C, CD44, CDH3, CEACAM3, CELP, CEP41, CFL1, CFLAR, CGGBP1, CHAT, CHD2, CHST3, CIITA, CINP,
CISD1, CLASP2, COQ8B, CRACDL, CRTC1, CRYBB1, CSF1, CSH1, CSH2, CSHL1, CYP2D6, CZIB, DCTN4, DDO, DDR1-DT, DENND4C, DIPK2B, DLGAP1, DLK2, DMAC2, DNAH3, DNTT, DPP6, DRC11, DRC4,
DRD2, DRICH1, DRP2, DUS2, EIF3J, ELOVL5, ELP6, EML2, ENTREP2, EPHB2, ERCC4, ERN1, ESRRB, F9, FAIM, FAM20B, FAM90A1, FANCF, FBXO3, FCGR1BP, FGF21, FGF6, FIG4, FKBP4, FLJ11292,
FLJ20712, FSCN3, FSTL4, FUT9, GABRB1, GAPDH, GAST, GIMAP4, GJA5, GMPR2, GPC1, GPR12, GPR21, GPR4, GPR75, GRAP2, GSPT2, HLA-DRB6, HS6ST1, HSD17B1, HSPB3, HSPB6, HTR1D, HYDIN, ICOSLG,
IDH1, IFT27, IFT38, IKZF1, IL12RB1, IL33R, INTS9, KANSL3, KCND3, KCNJ14, KIAA0509, KIF18B, KIR2DL1, KIR2DS1, KIR2DS4, KLHL35, KMT2D, KRT75, KRT84, KRT85, KRTAP5-9, LENEP, LHX6, LILRA1, LIMK2,
LINC00652, LMAN1L, LMCD1, LOC100507424, LOC729164, LRRN2, LRTM1, LSM6, MAGEA10, MAML1, MAP1A, MAP2K5, MAP3K10, MAP4K3, MAPK8IP1, MAPKAPK5-AS1, MASP1, MBTD1, MC3R, MCF2L-AS1, MEX3C, MIP, MMP17, MPP2, MS4A5,
MSMB, MTHFR, MZB1, NALF1, NAP1L3, NEU3, NEUROD4, NEUROG1, NOL3, NPVF, NXPH3, NXPH4, OR10J1, OR1D2, OR3A1, OR52A1, OR7C1, OR7E156P, PCDHA9, PDE6A, PERP, PGAP4, PHEX, PHF21A, PI15,
PIAS1, PIK3R5, PIP4K2C, PITX3, PLEKHO1, PMFBP1, POM121L2, POU3F1, POU6F2, PPBPP2, PPP1R9A, PPP2R5C, PPY, PRKAG2, PRKCQ, PRR3, PRSS22, PSG6, PSMC4, RAB4B, RAB8B, RANBP17, RASGRF1, RAX, RBFOX1,
RIN3, RIOK3, RLBP1, RRN3P1, SCAND2P, SCN5A, SCN8A, SETDB1, SHBG, SIX3, SLC17A3, SLC1A3, SLC24A2, SLC2A9, SLC30A1, SLC6A11, SMAD2, SP140L, SPINT2, SPMAP2, SQOR, ST7, ST8SIA5, STAT5B, STX8,
SYT12, TAS2R3, TAS2R4, TBL1Y, TDG, TEX13B, TEX41, TGM3, TLR2, TMEM11, TMEM165, TMEM43, TMEM74B, TNFRSF8, TNNI3, TOX4, TPSG1, TRIT1, TRPV5, TUBA3D, TXNL4B, UCP1, UFC1, UPK2, USP46,
VWA1, WDR11, WNT3, WNT4, WNT5A, XPA, YIPF2, YTHDF3, ZC3H7B, ZMAT5, ZNF10, ZNF221, ZNF224, ZNF226, ZNF287, ZNF304, ZNF322P1, ZNF334, ZNF440, ZNF471, ZNF606, ZNF764, ZNF839, ZNRF4, ZW10

Down-regulated or lower (300):
MROH9, ERCC6L, CCDC93, TCL6, ARHGAP28, MRPS18C, N4BP3, IFNA2, MKRN7P, EDNRB, PARN, NDUFAF5, IBSP, BORCS6, DNPEP, RPL23A, GRTP1, CUEDC1, OPA1, P3H4, SLC4A2, LTB4R, MAP4K2, COPS7B, MUS81,
CACFD1, GRIA3, SPATA1, GRIK5, ANKRD36BP2, YEATS2, ARHGEF11, USP49, GP5, ZNF318, COX11, ANK2, MT1M, KIF5A, CAPZB, CCDC121, AAR2, BCO1, SIGLEC8, CCDC71, LOC646934, SERGEF, NUDT7, PDE6H, BAG6,
SLC26A1, MED8, IFI35, MSRA, HTR7, SLC25A42, RSU1, SNRNP70, MTHFSD, NUDT1, RRP1, RNF19A, TP53AIP1, ZNF3, UBAP2, NEUROG3, GYPB, PTPN9, CLCN7, PACC1, VENTXP1, LDAF1, ERO1B, ATP1B4, GPR20,
ADGRE5, EXOSC9, ZNF75D, P3H1, ZNF613, KCNK10, PSME3, NACA2, LOC100508797, SNRPD1, RPS20, FGF8, FZD9, CDC42BPA, STEEP1, CCL7, TMUB2, SLC39A1, WAC, LARP4, DDB1, PTGES3, CACYBP, GDF15, E2F4,
CLTC, TNK2, SYP, PLK4, CHAF1B, PGRMC2, LIMK1, TRIB1, PDX1, KBTBD4, IGHV5-78, REL, VASH2, GTF3C1, TRAF2, ST8SIA1, TIMM23, DNAJC12, LOC220077, ST8SIA4, OXA1L, HADHB, FAM182A, TRIB3, MCF2,
USH1C, ZNF257, DALRD3, SNRPF, NUDCD3, RUFY3, DYRK1A, RPIA, TJAP1, DNASE1, TEAD3, RTEL1, BPI, SNTB2, TAS2R9, NIN, PKD2L2, SMIM2, GBA1LP, CAT, POLA1, METTL3, KIAA1614, RHOG, THAP3,
ACADS, NUP188, NCBP1, TUSC2, H2BC3, BBS7, ANKS1B, RANBP10, CDC25A, PRMT2, PCDHGA11, TONSL, MMP20, CDK13, ARMC9, GTF2F2, TAOK2, CDK10, SLC23A2, HHLA2, PIWIL1, NME1, CWH43, STX2, IGLL1,
CDC14B, FAM149A, FAM186A, HERC4, ACOXL, OR3A2, NPY1R, AP5S1, VCP, KCNQ4, FMO6P, LRRC19, MYLK3, GEMIN8, CTDSP1, FKBP1A, TUBD1, FBXL2, PLA2R1, RPLP1, MRE11, HOOK2, GP6, CCDC134, CHKA,
CD8B, MED9, POFUT2, NMUR1, OSBPL7, XAB2, LOC57399, CXADR, GDNF, ACVRL1, XIAP, DNAJC9, SIM1, GFOD3P, SLC17A1, RBM15, RPL22, HCRT, PIK3CB, PAPOLG, NPAS1, LRRC8E, USH2A, TMEM238L, UTP18,
RRAGB, PAPSS2, ARPC5, PRSS21, LUC7L, RNF126P1, STK38, ZNF557, LLPH, ELOVL1, FZD8, ORC5, TBX6, LINC01565, BMS1, TLL1, SPIDR, ATF7IP, B4GALT7, SMG5, ZSCAN16, NAGLU, ZBTB14, FOXC2, MINK1,
ICAM1, EPOR, GRHPR, GTPBP4, CIAPIN1, SYCP1, UBFD1, SLC25A12, WDR7, GPR45, DNAAF5, TPTE, SORBS3, ROM1, BTK, HIF1A, TSFM, UBXN6, B3GALT5, GIPR, PGAM2, TRGV5, PCBP2, GLRA1, NR2E3,
DIXDC1, AOC2, DYRK2, NPY2R, CNTN6, ADGRB3, OPRD1, DCAF8, KDELR3, SIX5, GFER, RPS6, KCNH1, GAPVD1, LDHC, EFCAB11, OS9, GPC5, DCAF7, TRAV8-3, ASMT, TLX2, DENND2A, WDR59, SMARCAL1
